Organism: Homo sapiens
Source: Enrichr library RNAseq Automatic GEO Signatures Human
Set type: genes differentially expressed between conditions of a GEO RNA-seq study

Up-regulated or higher (250):
RBM44, AC005086.3, RADIL, PALMD, GOLGA8N, SYT16, HSPA4L, FBXO40, MTHFD2P1, WNK4, RHOB, SLC13A5, BTN3A1, PREX2, TRPM8, RP1-315G1.1, RP11-503N18.5, ZNF233, ANKRD22, AC074019.2, GUCY2EP, FOXL2NB, AF111168.1, REPS2, RP1-21O18.3,
LINC03042, ENAH, NECTIN4-AS1, ZNF490, CRIPTO, CA14, RP11-809N15.3, ZNF662, PDE6C, RP11-500M8.7, LMNTD1, ZYG11A, RP11-456P18.2, CCDC150, PAGE2B, TTPA, AKAP6, EPB42, CNTD1, NPAP1, TMEM178A, BCAS4, ZNF876P, AHRR, SKIDA1,
ADGRG1, CDKN1C, PLEKHG4B, CNPY1, AURKC, GUSBP3, GDPD3, C3orf70, KIAA1549, BNIP3, SLAMF9, CNN1, SMG1P6, ENAM, ABCG1, GALNT16, UTS2B, SFT2D3, ATP5MGL, ZMYND12, PLEKHH1, AP006285.1, SCART1, NBEAL1, RPL34P21,
CCDC141, GARNL3, CNDP1, MSS51, AL049794.1, PRPS1P2, PTH2R, VWA5B1, ACSM2A, ILDR2, SAMSN1, SYCP3, PTPRB, CSMD2, C2CD4A, MYO1H, HECW2, ZNF442, NANOGP1, GSDMB, RP11-526A4.1, RP11-101O6.2, ODCP, RP11-124D2.7, GP6,
ZNF226, ZNF483, POU5F1, ANKS4B, RHOJ, HSP90AB4P, SH2D1A, P4HA3, SERPINE2, CCN4, DCX, ULBP1, HASPIN, RP11-159D12.5, LRFN1, TINCR, DCLK1, RP11-687F6.4, POTEC, LCTL, P2RX5-TAX1BP3, FRRS1L, KLK11, CTD-3105H18.4, S100Z,
RP11-176H8.1, HYPK, LA16C-306E5.2, TACC2, AP006285.2, CTRC, CFAP107, RP3-454G6.2, OCLM, AL645728.1, MCAM, THSD4, PYGM, RP5-864K19.6, GOLGA2P5, KLK2, LGALS4, GPR82, PRELP, RAB3B, SPRED3, DNAJC22, CFAP92, SULT2A1, BTBD18,
ERMN, ABCA1, KCNJ14, RIPPLY3, CATSPERB, MYLIP, DPPA4, LDB3, DCHS2, RP11-386I23.1, CCR3, MAGEB10, CFAP221, TBC1D32, REM2, IFI27, OFD1, KCNJ6, DNAH11, FAM9B, RCN1P2, SLC1A6, RP11-229P13.2, MDS2, SLC26A8,
TYRO3, AC010287.1, GIPR, B3GALT2, BMS1P22, VLDLR, ADSS1, MCTP2, SKAP1, TCF23, PNMA2, KIF6, ANKUB1, TECRL, SPATA21, RP11-437B10.1, VN1R2, RP11-435I10.4, SERPINB10, LY6K, CRHBP, LGSN, TMEM78, CTD-2192J16.17, CEP95,
ZNF843, PCSK2, RP11-693N9.2, RASAL1, ZNF90P1, ADGRG2, CTD-2521M24.4, SLC23A2, FCRL5, CTXND1, BLTP1, NOS1, RP4-701O16.5, DAPK2, ZNF519, RP11-624J6.2, MRLN, NTRK3, NBPF12, DUOX2, SKINT1L, GJD4, AL590235.1, OPHN1, NKTR,
CNTNAP2, RP5-1000K24.2, SAG, TMEM71, SV2B, P4HA1, KCTD19, GJC1, GNRH1, EEF1A1P25, PTCHD1, TTC16, PBX1, COLEC11, ITIH2, HUNK, AC063976.7, SMIM35, ERO1A, DNAJC19P5, PIWIL2, AC073657.1, SLC7A11, KDELR3, RPL31P11

Down-regulated or lower (250):
ELMO1 PIK3CD DDX11L2 CLN6 POLR1A DGCR8 MUL1 CUEDC1 MED22 GPATCH4 HNRNPM KIF1C PHGDH SLC39A12 ZWINT GLYR1 SLC12A9 GPR153 PAOX ANO5 CEP164 EXD2 ZFP92 STIMATE OGDH
RFPL2 SH3PXD2B MTCL2 NUP188 RERE WDR45 HYOU1 ANXA9 ARHGAP9 SLC2A9 DOLK IKBKE CDK4 EMILIN2 SLC19A1 NOP14 ZC3H7B SLC38A12 RNASEH1 TRAM2 PARVG ZNF804A FKBP5 AIMP2 NECTIN1
ISOC1 SUCNR1 ADRA2B TMEM43 PXN RP1-95L4.4 EIF2AK2 NOP16 PARP12 GLB1L2 STS POLR3B RP5-1052I5.2 GPAT2 SIGLEC5 SNCA SLC5A6 ANKRD52 ANKRD29 PTPN18 BTBD6 USP5 ATP5MF-PTCD1 SCFD2 SCLY
NRGN LRGUK WDR4 SPINDOC MICAL2 PELI3 DUSP2 EPAS1 MFN2 KCNC3 ALYREF CDC25B ELAC2 TEX261 POLR3H RP11-544M22.13 IPO13 EIF3B SLC27A4 CIITA HAUS7 ATG7 ACADM ILF3 DELE1
RP11-147I3.1 MRTFA CD300C ADCK1 MARS1 TBC1D14 SLC6A12 FAM86C1P ANXA4 AC008268.2 SPCS2P4 CAD RP5-903E17.2 SPRYD3 SIGLEC9 PRKCE PPRC1 STXBP1 SPATA12 IP6K1 ALDH5A1 IFIT3 RAB35 SRRT CPNE2
OSM EIF4G1 RIPK3 JADE2 HERC6 CARM1 HSPE1-MOB4 CHTF8 LIF PRKCD SIGMAR1 GRB10 DENND2D TMEM201 NR4A1 THTPA VAV2 MARCHF3 TTC9 DENND2B DNAJC11 ABCF2 VASH1 RNLS PRELID2P1
H1-2 AIFM3 IL21R METAP1D ADGRE2 TMEM150A ACSS1 DDIAS ABCC5 ZNF618 PRADC1 SUV39H1 FBXO41 DEPDC5 RGL4 SPATS2L SLC7A1 TSEN2 VPS35L FST ICMT MCOLN3 SFXN5 TRANK1 TRAPPC14
CYP4V2 REXO4 AARS1 PDE3B ASS1P12 RGS14 CARMIL1 HS6ST1 CAPN3 WNT5B TMEM63B BYSL OR8G5 SIGLEC6 URB2 ALG1 HGH1 SPTBN5 LETM1 SUSD1 CALHM2 KDM2B ACO1 GTF2H4 RGS3
VWF DNASE2B TRPM2 MUC20 PSD3 UCHL1 MARVELD1 RP13-104F24.3 LARS2 AKAP1 RP11-343C2.11 SEPTIN3 H2BC12L ARHGEF40 GRAP TFDP1 STEAP3 ZDHHC14 MINDY1 ARHGAP1 ZNF641 CYP4F60P MLKL CTPS1 DDR1
LYSET TRGV7 CARD11 PDCD11 MFNG CC2D1B PRDM11 PSEN2 YKT6 PLXNA1 DNAJB12 SELENOP HFE TBC1D4 PSKH1 H2BC21 CCRL2 HCN3 WDR46 FMNL3 PLPP7 SLC38A7 GRAMD2B SMARCB1 PGAM5

Gene set: Dendritic Cultured Psab-Liposomes Liraglutide GSE144348 2
Study: GSE144348
